Organism: Homo sapiens
Source: Enrichr library LINCS L1000 Chem Pert
Set type: genes differentially expressed after treatment with a drug or compound
Resource: https://clue.io/

Up-regulated or higher (9):
- ALDH3B1 (aldehyde dehydrogenase 3 family member B1)
- CCHCR1 (coiled-coil alpha-helical rod protein 1)
- CCNA2 (cyclin A2)
- CDKN2D (cyclin dependent kinase inhibitor 2D)
- CST8 (cystatin 8)
- DPT (dermatopontin)
- HSPA1A (heat shock protein family A (Hsp70) member 1A)
- STK38 (serine/threonine kinase 38)
- ZXDB (zinc finger X-linked duplicated B)

Down-regulated or lower (17):
H2AC8, GFI1B, DUSP3, TIMM17B, CDKL5, PLXNA1, CALR, CENPA, ANKRD2, CLTA, MYL9, NOP14-AS1, STAT5B, PAFAH1B3, GRK3, IGFBP1, OXCT1

Gene set: CPC001 VCAP 24H-wortmannin-10.0
